CPC004 MCF7 6H-ro 31-8220 mesylate-10.0
Homo sapiens, Enrichr library LINCS L1000 Chem Pert

Set type: genes differentially expressed after treatment with a drug or compound
Resource: https://clue.io/

Up-regulated or higher (97):
- JUN (Jun proto-oncogene, AP-1 transcription factor subunit)
- CYP1A2 (cytochrome P450 family 1 subfamily A member 2)
- HAVCR1 (hepatitis A virus cellular receptor 1)
- CCND2 (cyclin D2)
- LGR4 (leucine rich repeat containing G protein-coupled receptor 4)
- AP2B1 (adaptor related protein complex 2 subunit beta 1)
- NRP1 (neuropilin 1)
- ZNF83 (zinc finger protein 83)
- MYCBP (MYC binding protein)
- NRXN2 (neurexin 2)
- RBCK1 (RANBP2-type and C3HC4-type zinc finger containing 1)
- ITCH (itchy E3 ubiquitin protein ligase)
- KCTD7 (potassium channel tetramerization domain containing 7)
- ATP6V0A1 (ATPase H+ transporting V0 subunit a1)
- ASS1 (argininosuccinate synthase 1)
- INPP5B (inositol polyphosphate-5-phosphatase B)
- OPRPN (opiorphin prepropeptide)
- PTPRC (protein tyrosine phosphatase receptor type C)
- EDNRB (endothelin receptor type B)
- IQGAP1 (IQ motif containing GTPase activating protein 1)
- DTX2 (deltex E3 ubiquitin ligase 2)
- DNASE1L2 (deoxyribonuclease 1 like 2)
- ACAA2 (acetyl-CoA acyltransferase 2)
- IDH3B (isocitrate dehydrogenase (NAD(+)) 3 non-catalytic subunit beta)
- CLOCK (clock circadian regulator)
- PATJ (PATJ crumbs cell polarity complex component)
- ENDOU (endonuclease, poly(U) specific)
- TP53AIP1 (tumor protein p53 regulated apoptosis inducing protein 1)
- NTRK2 (neurotrophic receptor tyrosine kinase 2)
- C1orf56 (chromosome 1 open reading frame 56)
- IGSF3 (immunoglobulin superfamily member 3)
- RENBP (renin binding protein)
- INTS9 (integrator complex subunit 9)
- CAPG (capping actin protein, gelsolin like)
- RADX (RPA1 related single stranded DNA binding protein, X-linked)
- IDS (iduronate 2-sulfatase)
- HTR2C (5-hydroxytryptamine receptor 2C)
- NRF1 (nuclear respiratory factor 1)
- RGS9 (regulator of G protein signaling 9)
- UBR5 (ubiquitin protein ligase E3 component n-recognin 5)
- CPSF7 (cleavage and polyadenylation specific factor 7)
- PIP4K2A (phosphatidylinositol-5-phosphate 4-kinase type 2 alpha)
- AHCYL2 (adenosylhomocysteinase like 2)
- P2RY14 (purinergic receptor P2Y14)
- F3 (coagulation factor III, tissue factor)
- BCKDHB (branched chain keto acid dehydrogenase E1 subunit beta)
- HNRNPA3 (heterogeneous nuclear ribonucleoprotein A3)
- ANK2 (ankyrin 2)
- P2RY2 (purinergic receptor P2Y2)
- GJD2 (gap junction protein delta 2)
- ETF1 (eukaryotic translation termination factor 1)
- ANGPT2 (angiopoietin 2)
- LDLRAP1 (low density lipoprotein receptor adaptor protein 1)
- HAX1 (HCLS1 associated protein X-1)
- IGFALS (insulin like growth factor binding protein acid labile subunit)
- TBC1D1 (TBC1 domain family member 1)
- PTMA (prothymosin alpha)
- KCND3 (potassium voltage-gated channel subfamily D member 3)
- OCEL1 (occludin/ELL domain containing 1)
- ATRAID (all-trans retinoic acid induced differentiation factor)
- ANKRD34C (ankyrin repeat domain 34C)
- HBB (hemoglobin subunit beta)
- ECPAS (Ecm29 proteasome adaptor and scaffold)
- ALOX5AP (arachidonate 5-lipoxygenase activating protein)
- TAFAZZIN (tafazzin, phospholipid-lysophospholipid transacylase)
- APOBEC3A (apolipoprotein B mRNA editing enzyme catalytic subunit 3A)
- NEU2 (neuraminidase 2)
- TANK (TRAF family member associated NFKB activator)
- MAB21L1 (mab-21 like 1)
- CYBB (cytochrome b-245 beta chain)
- DKFZP434A062 (uncharacterized LOC26102)
- BCLAF1 (BCL2 associated transcription factor 1)
- ZNF821 (zinc finger protein 821)
- APOBEC3B (apolipoprotein B mRNA editing enzyme catalytic subunit 3B)
- HTR3A (5-hydroxytryptamine receptor 3A)
- ITGB4 (integrin subunit beta 4)
- ARHGAP19 (Rho GTPase activating protein 19)
- ATXN10 (ataxin 10)
- BRD4 (bromodomain containing 4)
- ID4 (inhibitor of DNA binding 4)
- FOXM1 (forkhead box M1)
- AGRN (agrin)
- IDH3A (isocitrate dehydrogenase (NAD(+)) 3 catalytic subunit alpha)
- HUS1 (HUS1 checkpoint clamp component)
- BAHCC1 (BAH domain and coiled-coil containing 1)
- MAPKBP1 (mitogen-activated protein kinase binding protein 1)
- DDX28 (DEAD-box helicase 28)
- IFNW1 (interferon omega 1)
- COPZ1 (coat protein complex I subunit zeta 1)
- C2CD2L (C2CD2 like)
- PRPF18 (pre-mRNA processing factor 18)
- ZBTB24 (zinc finger and BTB domain containing 24)
- IDH3G (isocitrate dehydrogenase (NAD(+)) 3 non-catalytic subunit gamma)
- ADAM17 (ADAM metallopeptidase domain 17)
- IL22RA1 (interleukin 22 receptor subunit alpha 1)
- PPP2R5D (protein phosphatase 2 regulatory subunit B'delta)
- NEUROD6 (neuronal differentiation 6)

Down-regulated or lower (170):
USP14, SGCB, PSMD2, TSR3, DDX19A, DPYD, PVRIG, BACH1, SOX11, ASMT, AKAP13, ANXA5, ZNF586, FGFR2, ICAM3, FBRS, IGHM, HESX1, ZNF287, CREB3L1, FOLR1, CCN2, DHRS2, BAZ2A, TMEM97,
ABCA5, STAT5B, ARPC2, GK, GOSR1, LPGAT1, ANKRD55, DUS2, ABLIM1, PSMC6, ESPL1, PPIL2, ABCD2, MELK, ABCA6, BABAM2, ICAM1, CRIM1, KIF14, EIF2B1, NXT1, ADCY10, PUM2, HTATSF1, CNTLN,
CALM1, HAND2, OXA1L, GJB1, SLC25A14, PHGDH, ATP2C1, CLEC16A, DMAC2L, ERAP1, PLAAT1, ARID5B, SESN1, BLMH, APOBR, JADE2, CSN3, RALA, ADCK2, FBXO11, CD80, IPO13, DLEU1, ARHGAP44, HROB,
ALDOC, CARMIL1, HFE, GPX7, B4GALT1, ATP6V1D, CD6, DNAL4, METRN, GOSR2, DSCR4, SKIC2, DAXX, ABCF1, GNA12, ARHGAP25, HTR3B, DNAJC4, CCT8, CTSD, NNT, LIPA, CACNA2D1, CPSF1, GOLGA7,
ARIH2, TMCO1, CCNT2, EML3, DEGS1, HMG20B, CASP10, GADD45A, GGTLC2, LYRM1, ADAM11, RHOV, CD4, ANGPTL2, BLOC1S1, JMJD6, ASIC2, GNG11, CYP7B1, PCM1, CASP3, MNAT1, EGFR, SFN, RPN1,
HIKESHI, COL8A1, ASB1, CRHR1, IQGAP1, PRB1, HEG1, KIF5C, SPAG7, CDH1, BBS9, COPS7A, CD3G, CYP27B1, HLA-E, AGK, CALCA, AGRP, NOSIP, MAP2K5, HSPH1, TP53BP1, FTCD, FPR3, HADHB,
COPB2, BSPRY, PSME2, ATG9A, FKBP4, DNALI1, RXYLT1, RAB3GAP1, GNPDA1, CBR3, ATP8B4, DNAJA3, AUH, CAMK1G, CACNA1I, HNRNPDL, B3GNT1, AJAP1, SMNDC1, ACRV1
